Gene list: Hoil-1L-Mediated Pkcζ Na K-Atpase GSE102107 1
Species: Mus musculus
Database: Enrichr library RNAseq Automatic GEO Signatures Mouse
Study: GSE102107
Set type: genes differentially expressed between conditions of a GEO RNA-seq study

Up-regulated or higher (250):
9930111J21Rik2 Aak1 Ablim1 Acss3 Adcy6 Adcy9 Aff1 Agfg1 Ahdc1 AI661453 Akap13 Akap9 Alms1 Als2 Ankhd1 Ankrd17 Ankrd52 Anks1 Ap2m1-ps Arfgef2 Arfgef3 Arhgap21 Arhgap31 Arhgef28 Arid1a
Arid1b Arid5b Ascc3 Atg2b Atp7b Atrx Atxn2 B3galnt2 Bach1 Bahcc1 Baz1b Bltp1 Bptf Btbd7 C2cd3 Cachd1 Camkk1 Casc3 Ccdc141 Ccdc6 Ccdc88c Cgnl1 Chd2 Chd3 Chd6
Cic Clcn6 Cnst Cobll1 Coro2b Cracr2a Cth Ctif Cyth1 D2hgdh D630044L22Rik Dab2ip Dcaf5 Ddx17 Dock5 Dock9 Dop1b Dst Dync1h1 Dync2h1 Elfn1 Ep300 Ep400 Epb41l1 Fam181a
Fat1 Fat2 Fhdc1 Fhod1 Flcn Flnb Fnbp1 Foxo3 Fyco1 Gabbr1 Gm12191 Gm15429 GM20503 GM20671 Gm21811 GM28046 GM42742 Golga4 Golgb1 Gpr153 Grhl2 Grip1 Grk3 Hectd4 Helz2
Herc1 Hip1 Hivep2 Igf1r Igf2r Ino80 Inpp4a Insr Itsn2 Kank2 Kansl1 Kazn Kdm2b Kif13b Klf13 Klf9 Kmt2a Kmt2c Kmt2d Lama5 Lats2 Lifr Lrig1 Lrp2 Lrrk2
Ly6c2 Maml1 Map3k13 Map3k5 Mapkbp1 Mbd5 Mcm3ap Mrtfb Mtcl2 Muc20 Myh14 Myof Naa35 Nav2 Nbeal2 Ncoa1 Ncoa3 Ncor2 Nhsl1 Nktr Notch1 Notch2 Sf1 Nufip2 Numa1
Paxip1 Pcdhga2 Pde4c Pdpr Per2 Pfkfb2 Pikfyve Pip5k1c Plxna4 Pm20d1 Ppl Ppp1r9a Prdm16 Pkd1 Pkd2 Prr12 Prrc2a Prrc2b Prrc2c Ptch1 Tep1 Ptger1 Ptpn12 Ptpn13 Ptpn21
Rab3gap2 Ralgapa2 Ralgps1 Rassf2 Rere Ric1 Rnf213 Rnf8 Ros1 Rps10-ps2 Rptn Rreb1 Sec14l2 Sec16a Sap130 Sh3pxd2a Sipa1l3 Slc23a1 Slc35g1 Slc9a5 Smarca2 Smcr8 Snrnp200 Sorbs1 Spen
Spg11 Srcap Srrm2 Ssh1 Svil Syde2 Syne2 Synrg Sytl2 Tbc1d24 Tbc1d4 Tdrd5 Tead4 Tent4a Tmtc2 Tnrc18 Tns3 Trak1 Trim56 Trrap Tshz1 Ubap2 Ubr4 Usp19 Vps13d
Vps39 Wdfy1 Wdfy3 Wdr81 Wdr97 Zbed6 Zbtb16 Zbtb40 Zbtb7a Zc3h4 Zcchc14 Zfhx2 Zfhx3 Zfp292 Zfp507 Zfp532 Zfp608 Zfp609 Zfp618 Zfp965 Zfyve26 Zmat4 Zmiz1 Zmynd8 Zswim8

Down-regulated or lower (249):
Rtf2, Psmc4, GM9747, Ccl21f, D8Ertd738e, Zfp932, Ndufc1, Rbfa, Pgls, Swi5, Dpp6, B9d1, Dhrs1, Fam151b, Psmc5, Tmem219, Plin2, Ndufb4, Mpc1, Gm3604, Cmc4, Coq3, Elof1, Anxa2, Eny2,
Sf3b5, Basp1, Akr1b8, Dynlt1a, AW822252, Krt18, Fxyd6, Fxyd2, Hcfc1r1, Azin1, Dpm1, 3110009E18Rik, Vma22, Ndufb7, Hspbp1, Eci2, Rgs10, Map1lc3a, Rab5if, Ubxn8, Rell1, Fbxo2, Prelid3b, Prmt1, Piezo2,
Bcl2l14, Tubb2b, Igfbp4, Gm13423, Ube2w, Chst11, Cyb561d2, Ces1g, Acot7, Yipf1, Pcdhgb4, Cltb, Col3a1, Myl12a, H2bc4, Hfe, Gm15280, Lmna, Cox6a2, Adam8, Sack1g, Bdh2, Msh4, Meaf6, Ube2f,
Apoo, Cldn7, Trappc2b, Ybx3, Pdk4, Areg, Slc35b1, Diablo, Gm10359, Pgd, Brms1, Iftap, Nqo1, Angptl4, Rsph3b, Cox14, Dtwd1, Zfp773, Cbx8, Bcl2a1b, Cfl1, Aoc1, Atp5mg, Anapc15, Vdac3,
Plac9, Gm10643, Hbp1, Krt8, Degs1, Ube2a, Tmem35a, Srd5a3, Ndrg3, Snf8, Exosc2, Ap4s1, Magohb, Arxes1, Atp5mc3, ADSS, Phospho1, Gm28778, Tbl3, Noc4l, Cd36, Gm12671, Nudt14, Anxa1, Tsc22d1,
Ndufb4c, Ppp1r14b, Gm3362, Tpm4, Bcan, Eif2s2, Tubb4b, Slc25a20, Mrpl54, Decr1, Misp3, Dhodh, Sec61g, Naa10, Pdlim1, Eif6, Nomo1, Crip2, Sdhc, Crym, Rpap2, Phb1, Slc35a3, Tmco1, Bspry,
Mrpl49, Calca, Ptp4a2, Emc3, Ddx39a, Immp1l, Tmem41a, Trappc2, Spg7, Mrps24, Rac1, Zbtb45, Sar1b, Fkbp1a, Ccs, Lamtor4, Tmem9, Gstt2, Lgals3, Mrps6, Gm6206, Dnajc15, Mgll, Dpp3, Tmem134,
Park7, Zfp968, Snrpd1, Ndufs6, Sh3kbp1, Ptpa, Bbln, Dync2li1, Endog, Ascl1, Pigp, Ldha, Gstp1, Nup43, Cmc2, Mrpl58, RP24-560O24.2, Aph1a, Gm10232, Plbd1, Aqp1, Srxn1, Nr4a1, Gm8113, Rap1a,
Rexo2, H1f2, Atp5mk, Saysd1, Cnbp, Cryab, Romo1, Slc39a1, Cox17, Mcrip1, Sar1a, Col1a1, Psmc1, Hint2, Pigf, Comt, Gm15446, Nasp, Thoc7, Adcy5, Htra4, Tmem254, Lhpp, GM43796, Emp2,
Rabac1, Pagr1a, Acot2, C130074G19Rik, Sdr42e1, Psmd3, Pcdhga8, Nhp2, Dctn3, Osbpl9, Emc4, Procr, Klhl13, Tceal1, Sprr1a, Golga7, Gsta2, Cmpk1, Psmd6, Pdap1, Cib2, Mfsd6l, Aip, Rpa2
